Organism: Homo sapiens
Source: Enrichr library RNAseq Automatic GEO Signatures Human
Set type: genes differentially expressed between conditions of a GEO RNA-seq study

Up-regulated or higher (250):
SERPINF1, GTF3C6, H2AZ1, HNRNPL, RGS5, NFE2L2, SC5D, PRRG4, RBFOX2, MTCO1P12, CTSK, GPNMB, ATP5F1C, MEOX2, HBB, SLC25A5, SRSF7, MT-CO3, PXYLP1, NFATC2, OGN, RHOA, CBX3, RPLP2, FUCA2,
ERBB3, ADAM12, PPT1, CCNB1, CDH19, DHCR7, PRRX1, MT-ND4, LITAF, IFI16, KPNA2, TUBA1B, STRADB, ANGPTL2, PTGES3, CHPT1, SF3B4, CCDC50, SMC4, ITIH5, CS, PTGES, PA2G4, TMEM106C, SIGMAR1,
MT-ND4L, HMCN1, MT-ATP8, CTD-2287O16.1, GAPDHP40, MTND2P28, CDC42EP3, BMPR1A, PDIA3, CD200, PRC1, RAP1B, RAB11A, FN1, ELOVL5, PRG4, TFG, BZW2, DAZAP2, SGK3, ITM2B, PLN, PRXL2A, DSTN, HNRNPD,
PRDX3, SRP9, POLR2A, YWHAQ, RCAN1, VDAC1, CDK1, MTATP6P1, OLFML3, SPCS1, MTRNR2L1, FREM2, LOXL4, MT-ATP6, S100B, TMEM230, FST, MT-ND6, DPYSL2, REM1, IL13RA2, COXFA4, MT-ND5, ABI3BP, FTH1,
PLA1A, YBX1, DBF4, SLC25A3, ACAT2, MTRNR2L8, HOXB8, H3-3A, C6orf62, ITGA6, FGFBP2, PON2, ARL6IP1, SERTAD4, COL1A2, VIL1, NUSAP1, SNTB2, ACTB, PABPC1, TUBB, PCOLCE, MT-ND1, MGP, GTF2IP1,
TARBP1, SEPTIN7, MAPK1IP1L, CNN3, SET, UBXN2A, PCNP, SCRG1, MYH1, TPM4, NUCKS1, LAMB1, CALM2, SCARA5, CBFB, PCBP2, HMGB1, HIGD1A, HNRNPK, PEG10, BCHE, DEGS1, LMO4, MAT2A, HOXB3,
TGFBI, H3-3B, PRSS23, HNRNPDL, NUF2, PFN2, APOD, ANXA5, LAMC1, MSMO1, VTA1, SRSF1, PDGFRA, SRSF2, ANKS1A, MRPS6, DDX5, SRM, H2AZ2, ZWINT, IFITM2, CAV1, ANKRD10, MPZ, STMN1,
FCGR2A, GNAS, EIF4A1, YWHAZ, ART3, PTMA, MT-ND3, MGME1, ANO4, PCNA, PCBP1, LSM12, RAB7A, EIF5A, MAN1A2, MTRNR2L12, XYLT1, NACA, SGCE, JAZF1, IGFBP7, SERPINE2, NIT2, AGAP12P, MT-ND2,
GLO1, RP11-231C14.4, NID1, MT-CO1, FANCL, PMP22, ITIH6, TMBIM4, HNRNPA3, BCAP29, TM9SF2, FADS2, SNX10, ACTA1, VCAN, LOXL3, ACSS2, PSME3, ATP2A1, HNRNPH1, HNRNPA2B1, MT-CO2, RRM2, DCN, NPM1,
MTND4P12, HMGN2, UGP2, SLC24A2, MT-CYB, MMP13, H3P6, UBE2N, SASH1, PBK, MALSU1, SLC26A2, HNRNPA1, OTOR, HAPLN1, ST8SIA2, AQP1, SERPINA3, ASPM, VIT, HBG2, HMGB2, XXBAC-BPG32J3.22, UBE2D3, PFN1

Down-regulated or lower (250):
A2M, ABCA2, ABR, AC010970.2, AC090094.1, ACADVL, ACTN4, ADAMTS1, ADAMTS9, ADGRE5, ADGRG1, ADM, AEBP1, AGRN, AHNAK, AKAP12, ALDOA, ANGPTL4, AP3D1, APLP2, APOE, APP, ARAP1, ARFGAP1, ARPC4-TTLL3,
ASPH, ATF4, ATP1A1, B2M, BCR, BHLHE40, BNIP3, BSG, CAPS, CCND1, CD151, CD276, CDH24, CERCAM, CHPF, CHPF2, CLIC1, CLSTN3, CNOT12, COL11A1, COL18A1, COL22A1, COL4A2, COL6A1, COL6A2,
COL6A3, COL9A3, CSPG4, CTNNA1, CTSB, CTSD, CTSL, CTTN, DCBLD2, DCTN1, DDIT3, DDIT4, DEPP1, DOT1L, DUSP5, DYNC1H1, ECE1, EDN3, EEF2, EHBP1L1, EMC10, EMILIN1, ENO1, ENO2, ERCC1,
EXOC7, FAM131B, FAM20C, FKBP10, FLII, FLNA, FLOT1, FURIN, GAA, GANAB, GAP43, GAPDH, GATD1, GDF15, GPC1, GRB10, GRN, GTF2I, H1-0, HDLBP, HGS, HK1, HK2, HLA-A, HLA-B,
HLA-C, HMGA1, HPCAL1, HSPA1B, HSPG2, ICAM5, IFI6, IGFBP2, IGFBP3, IGSF8, INF2, ITGA10, ITGA3, ITGA5, ITGA7, ITGB1, ITGB3, ITGB5, ITPR1, ITPR3, JUN, JUNB, KCNN4, KDM3A, KDM4B,
KIAA0040, KLHL21, LAMA5, LAMB2, LAMB3, LENG8, LGALS1, LGALS3BP, LIF, LOXL2, LRP1, LTBP1, LTBP3, MAFG, MAP4, MAP4K4, MCHR1, MDGA1, MED15, MELTF, MFGE8, MIA, MICALL2, MMP14, MRC2,
MROH1, MVP, MYH9, MYL6, MYO9B, NDRG1, NES, NFE2L1, NGFR, NIBAN2, NOMO1, NPC2, NT5E, NTSR1, NUCB1, NUMA1, OS9, P4HA1, P4HA2, P4HB, PARP10, PBXIP1, PDLIM7, PFKFB4, PFKL,
PFKP, PGK1, PHC2, PHLDA1, PHLDB1, PKM, PKN1, PLAT, PLAUR, PLD3, PLEC, PLEKHG5, PLOD1, PLOD3, PLXNA3, PLXNB2, PMEPA1, POLRMT, PPFIA4, PPP1R15A, PSAP, PXN, PYGB, QSOX1, RASA3,
RPL13A, RPL3, S100A16, SACK1G, SBNO2, SCARF2, SDC4, SEMA4B, SEMA6B, SEMA7A, SEPTIN9, SERPINE1, SESN2, SEZ6L2, SLC20A1, SLC2A1, SLC2A3, SLC38A10, SLC3A2, SMG5, SORCS2, SPTAN1, SQSTM1, STC1, STX1A,
SUN2, TAGLN3, TBX3, TGFA, THBS2, TIMP1, TIMP3, TLN1, TMEM132A, TMEM158, TMSB10, TNC, TNFRSF10B, TNK2, TPI1, TRAF1, TRPV4, UBC, VEGFA, VGF, VGLL4, WDR6, WSB1, ZNF395, ZYX

Gene set: Solid Tumours Dedifferentiation Demethylation GSE81817 1
Study: GSE81817
